# Oocyte-Specific Mitofusin1 Infertility Accelerated GSE125699 1

Organism: Mus musculus
Source: Enrichr library RNAseq Automatic GEO Signatures Mouse
Set type: genes differentially expressed between conditions of a GEO RNA-seq study

Up-regulated or higher (250):
1700123O20Rik, 2300009A05Rik, Abat, AC163611.1, Acaa1a, Acadl, Acp5, Actb, Adtrp, Agpat3, Akr1c19, Arf2, Arl2bp, Asah1, Ash2l, Atp5mc3, B230219D22Rik, Baiap2l2, Bcor, Bhlhb9, Btbd6, Btg3, Cacybp, Card19, Casp6,
Ccdc158, Ceacam10, Cers4, Chac2, Cldn34c1, Cldn7, Commd4, Commd7, Coprs, Cryzl1, Ctnna2, Ctsl, Cuta, Cyc1, Cystm1, Dhrs7b, Dnd1, Dpf2, Dpp7, Dppa5a, Dusp2, Dusp5, Eef1akmt1, Ell3, Endov,
Entpd2, Eral1, Fahd2a, Fam178b, Fam216a, Fbxl21, Figla, Fkbp6, Ftl1, Ftl1-ps1, Fyttd1, G2e3, G430049J08Rik, Gal3st3, Gcnt7, Gcsh, Gemin2, Ggnbp2, Gli3, Glmp, Gm15544, Gm6468, Gna11, Gnpda1, Gpaa1,
Gpat2, Gpn3, Gpr143, Gpx1, Grpel1, Grpel2, Gstp1, Gstp2, Gstt3, Gstz1, Gtpbp8, H1f2, H2-D1, H2-K1, H2ac18, H2ac25, H2az1, H2bc12, H2bc4, H4c8, Hes1, Hes5, Hmgb3, Hmgn2, Hmgn3,
Hsd17b10, Hspa8, Hspb1, Ifngr1, Ikbkb, Il19, Ing4, Irf2bp2, Irf3, Isca2, Isyna1, Jade1, Klf2, Kremen2, Krt8, Lats2, Lsm1, Lyset, Maged1, Mak16, Mapk13, Mcrip1, Morf4l1, Mpdu1, Mplkip,
Mrpl20, Mrps34, Mt1, Mterf2, Mydgf, Myl12b, N4bp2l1, Nabp1, Nedd4, Nfic, Nipsnap3b, Nlrc3, Nme2, Nptxr, Nup62cl, Ostm1, Ovca2, Pcbd1, Pdgfa, Pepd, Plp2, Pls3, Pnrc2, Polr2h, Pomgnt2,
Ppif, Praf2, Pramel41, Pramel53, Prnp, Prrg3, Psmd13, Psme2, Psph, Ptgds, Pycard, Rad23a, Rad51ap1, Rai1, Rasgrp4, Rbm5, Rbmx2, Rcc2, Rdm1, Renbp, Retreg2, Rnf138, Rnf7, Rnh1, Rpl9,
Rps4l, Rwdd2a, Sac3d1, Sat1, Scamp1, Scamp5, Sde2, Sec61a2, Selenos, Sp5, Shisa5, Simc1, Sin3b, Slc24a4, Slc25a33, Slc25a51, Slc50a1, Slc5a2, Slc9a8, Slfn8, Smco2, Snapc1, Snapin, Snrpb, Socs2,
Sord, Tcea2, Teddm1b, Tgfa, Timcc, Tln1, Tmc8, Tmed1, Tmed4, Tmem160, Tmem181b-ps, Tmem86a, Tmx1, Tmx2, Tomm20, Tppp3, Trim12c, Trip6, Tsen15, Tsen34, Tsga8, Tspan17, Tsr2, Tulp2, Ubap2l,
Ubc, Ubl4a, Ufc1, Uqcrc1, Uros, Use1, Usp17lc, Vamp2, Vma21, Vmn2r94, Vrk2, Vrk3, Washc3, Wdr45b, Xbp1, Zc3hc1, Zfp36l2, Zfp644, Zfp800, Zfp809, Zfp872, Zglp1, Znhit3, Zscan4c, Zyx

Down-regulated or lower (250):
Or8b4 Pate14 Cldn34d Epsti1 Or6d14 Rhoh Fbxw4 Cpm mt-Co1 Hc Dynlt5 Fkbp5 Chd9 Tmem260 mt-Co3 Gm8624 Got1 Spocd1 mt-Atp6 Dnah5 Plpp1 Rora Aldh1a2 Lratd1 Slc26a9
mt-Nd1 Lonrf3 mt-Nd2 Ifrd1 Fbxw16 Tent5c Smarca2 C87499 Sebox Esrrb Tmt1a2 Ankrd6 Trim71 Lepr Cd300c Oas1f AIM1 Ccnb3 Crlf1 Slc49a4 Mtrnr2l7 Qtman Ppp2r2b mt-Co2 Crb1
Cntn4 Pdzph1 Ipmk Plekhb2 Awat2 Nrp1 Gm6083 Iglc2 Akap19 Lrp1b Trps1 Cela1 Aadac Gm5134 Mdm4 Melk Kcnn2 Egfr H2-Oa Sepsecs Arhgap26 Cldn34b2 Prep Slc4a8 Dpy19l1
Ankrd33b Mx1 Mpped1 Plcb4 Gipc2 Obox5 Ccdc3 Cmklr2 Spire1 Ube2q2l Opalin Gnrh1 Gm8609 Shc2 Havcr1 Abcb4 Ago2 Rab8b mt-Cytb Mical3 Glis3 Gm10689 Cnot7 Tekt4 Nipal1
Sh3bp4 Plcb1 Mbd3l2 Fam3d Dgkg Rsrp1 Sclt1 Rgs10 Tesl2 Myocos Bmp5 Krt12 Lrp6 Prc1 Ccdc180 Dab1 Akr1b8 Myh15 Tac2 Daw1 Hmg20a Fetub Nedd4l AC132444.1 Mei4
Glce AC125149.3 Litaf Klhl20 Zfp277 Stxbp6 Fam229b Mroh7 Pofut2 Aph1c Oog1 Dnajb4 1700025G04Rik Nbea Ncald Ildr1 mt-Nd6 Fbxo40 Aurkc Rttn Pacsin1 Gm29791 Cyria Kmt2c C87436
Angel2 Cpa2 Neil3 Slc2a12 Slc7a11 Gm5941 Akap6 Tuba3b AC132444.4 Runx1t1 mt-Nd4 Unc5c Crabp2 Ttc12 Popdc2 Ftdc1 Ago3 AC133103.6 Or1ab2 Cd200 Mroh3 Dnajc14 Gm8668 Septin12 Tnip3
Sspn Fmnl3 Jam2 Ptpre Jak2 Esr2 B4galt4 Rcl1 Dab2 Rigi Fbxw25 H2-T10 Fbxw23 Zfp472 Il17f Fgd6 Gm6211 Mcu Supt20 Mfn1 Zkscan5 Nmu Pcyt1b C1qb Krit1
Map3k5 Dnm3 Cyb5a Cfap53 Stxbp5l Mrap Ttc6 Umodl1 Gtf2ird1 Mctp2 Nfe2l2 Elovl7 Gm15501 Kif5c Gm29216 Tafa2 Hectd2 Fbxo5 Skida1 Exoc1l Scin Fam107b Cyp2c53-ps Clmp Cnst
AC132444.2 Trav7n-6 Kbtbd7 Egfl6 mt-Atp8 Wwp1 Sptlc2 Abcb1b Sptssb Plce1 mt-Nd5 Pramel25 Accsl Rgn Cd5 Aig1 Batf3 Zfp235 Glis1 Oog3 Dkc1 Tmtc1 Dlg2 Fn1 Ehf

Study: GSE125699
